Gene set: BRD-K73539077
Species: Homo sapiens
Database: Harmonizome dataset LINCS L1000 CMAP Chemical Perturbation Consensus Signatures
Set type: small molecule perturbation
Association: gene-small molecule associations by differential expression of gene following small molecule perturbation
Measurement: gene expression by L1000 assay

Increased expression (246):
NF2, TTC19, DEPDC5, TRIM33, STIMATE, DDRGK1, COX5A, CYFIP2, PLA2G2D, CTNND2, SGPL1, SEC61G, SFPQ, PCDH9, MTMR9, SEMA6A, SMG7, VAV1, CEBPA, EP300, AOC3, CSK, PTH1R, CRTC3, ZNF696,
SHCBP1, DROSHA, PRDX6, ACACA, UNC119B, SLC25A44, DZIP1, ZZEF1, FADS1, ARHGEF18, TMPRSS2, HARS1, LEP, AQP7, GYG2, SLC7A1, NDNF, ABCF3, TNXB, KIF16B, PLIN1, TYRO3, ZBTB16, HOXC6, LIMK2,
RHBDD3, CSPG5, SOBP, CHIT1, IGSF9B, IMPDH2, DOCK3, GTF3C1, HECTD4, CUX1, SEMA6C, TRAPPC14, XPO7, ACTMAP, LRP8, GDPD3, POLG, SORBS1, NOP56, BICRA, IRGQ, SEC23B, GCAT, KDM5C, PFKFB3,
MAML1, EOGT, ENGASE, INSR, DENND5B, TMED3, CCNJL, SLC24A3, PSME3, DHCR24, PITPNA, CSPP1, ENTPD6, LETM1, SF3A1, RAP1B, TBC1D10B, TMCC2, BAHD1, RANBP3, JPT1, TAF15, ZNF446, PIK3CD, IRF4,
NOTCH2, LAMP1, SHCBP1L, CTSW, NXPE3, LARP1, ZBTB44, PANK2, FOXJ3, ZNF337, NUDT18, SPECC1L, CHSY1, UBP1, CIDEC, RUNX3, CRHR1, ZNF629, POLR2A, ASCC2, MKNK2, HOXD9, AEN, TRMT61A, PRRC2C,
DDX11, NPR1, ESR2, SRSF11, THOC5, OSGIN2, LPIN1, TGFBR3, MTMR3, PSME4, UBE2O, SLC23A2, SFXN1, MMP2, TST, TNS1, YLPM1, GOLGA8A, UPK3B, UBAP2, FAM222B, HDAC4, HERC2, APEH, EGFR,
TBL1X, CELF1, SAP30L-AS1, USP32P2, POU2F2, FOSL2, NBPF10, ZNF506, NOTCH2NLA, PRKRIP1, PIWIL2, HIC2, IP6K1, POM121, CRISPLD2, KRI1, LSR, LRCH4, PYGB, SMG5, BRCA1, RRAS2, PWWP3A, BRD4, CELA2B,
ZNF562, CRYBB2, AGAP2, GOLPH3, CARD8, TTLL5, CDK12, USP19, ATG9A, AFF2, SPATA2L, KCND2, R3HCC1, WSCD1, HERC5, CDH22, ATP13A2, IFNAR2, AKAP3, BCAS3, MORC2, EBI3, ADIPOQ, BRD1, USP9X,
SLC67A1, MAPK1IP1L, DDX4, DHRS2, DMTN, CES3, HNRNPAB, DHRS11, SMC1A, MLF2, CHAF1A, HMGXB3, GSTM2, CRYBG3, SCUBE2, COMMD4, NHERF4, NOC4L, PTBP1, MTR, SLC1A5, MAU2, HNRNPUL1, DENND2A, TOP2B,
SQOR, RNF40, ELF4, HTT, CBX6, OLIG2, FOXJ2, ADAR, MYBPC3, ATP1B3, RNF31, IL2RB, UBA1, MOK, ENDOG, PIN1, SRGAP3, DNAJC16, XPNPEP2, CLIP2, FAM53B

Decreased expression (215):
HSP90B2P, STK25, ITGB5, CBR1, CLEC2B, NDUFA10, C8A, PJA1, STX1A, TM6SF1, HOXA2, TFAP2A, COX7A1, DSP, SERPINI1, TBC1D19, CEL, RGS4, CTAGE9, MTSS1, TRMT61B, ABCB4, DUSP11, SEPTIN2, CEACAM6,
MTO1, COMMD3, CAMKV, ARHGEF5, TTN, MRPS22, FASTKD2, ATRAID, UTP25, ATF6, RNF7, NFE2L3, ZMAT4, NUDT3, PDS5A, ADGRA2, LDB2, BST1, SCP2, THAP4, TTPA, SEM1, NUP62, AKR1C4, MBL2,
ACTC1, C8B, ITIH2, POT1, TOM1L1, LY6H, MGMT, SPP2, PITX2, MTX2, UBE2D3, CALML3, OTC, STAU2, RYK, GLT8D2, DUSP6, PIBF1, LSM1, ZC4H2, CHMP3, ANXA4, ATG7, GABRA4, PAPSS1,
HTRA1, ABCB11, CCL16, WDR12, NDFIP1, NECAP2, TMEM204, PCSK2, BDH2, FN3KRP, SLC10A1, CYP2C8, HFE, SHB, CSN3, CD69, MGP, FLOT1, EFHD1, PCDH7, RCAN2, LAMA3, NRGN, FOXF1, TRMT1,
AMBP, MNAT1, CYP3A4, KLF8, FGGY, ABT1, FCGRT, H2BC9, NCK1, MTPAP, CYP27A1, SERPINA10, TIMP3, IFNA4, LY96, CD34, PPA2, MACROD1, MAP3K7, SLC5A5, ARG1, C1orf105, EVI2A, PLEK2, CXCL8,
CHMP2A, DCAF17, AHR, HPR, GNAT2, CD52, SLC2A10, OR7A5, ZNF395, AHSG, PDLIM3, P2RX7, F2RL2, CFHR2, ACTR3, PIK3C2G, SERPINC1, LECT2, PDE2A, HSPA1A, DBR1, LRRC31, SCGB2A1, ENG, PTH2R,
HAND1, MYOZ1, NDUFA8, AIP, VTN, MYOZ2, ANG, BAAT, CPS1, PSMD5, HDAC2, METTL8, VIM, AADAC, RPP40, MMADHC, RBM4B, STYXL1, ANO1, AIMP1, HPX, ASGR1, SLC38A4, RBM7, IFNA7,
COL1A2, GNB1, TUBB1, LSM12, ADH1A, PLPBP, ST18, C9, KCTD12, MRPL44, IL21, RTF2, LOC730101, NPR2, KRCC1, ITIH1, NEUROD4, FMO3, HOXA4, CCDC90B, ETNPPL, GMFG, BDH1, BRIX1, ZKSCAN8,
SENP6, RSL1D1, CORO2A, ITGA2, DYNC1I2, ELP4, TNNI2, SERPINF1, TBCA, GMCL1, AMELY, MAT1A, CYP3A43, PARL, UTP18
